Organism: Homo sapiens
Source: Harmonizome dataset Tahoe Therapeutics Tahoe 100M Perturbation Atlas
Set type: drug perturbation
Association: gene-drug perturbation associations by differential expression of gene following drug perturbation
Measurement: gene expression by RNA-seq

Increased expression (100):
COL6A3, FN1, MYH9, PLOD2, TRIO, NDRG1, PLEC, CADM1, LOC112694756, AHNAK, COL5A1, FNDC3B, CD44, JARID2, MTSS1, RPL3, FLNA, MYO10, GBE1, SERPINE1, VEGFA, PPP1R15A, CXCL8, CDH13, NAV2,
HIVEP2, TNIP1, SPTBN1, EGFR, COL6A2, ARRDC3, EEF2, HSP90AB1, COL7A1, ECE1, IER3, RUNX1, APP, HILPDA, HSP90AA1, UBR5, LOXL2, HSPA8, FAT1, KLF7, MSN, H1-4, BHLHE40, LAMC1, ENO1,
SEPTIN9, MACF1, SMAD3, JUN, TNS1, RBMS3, SDC2, HOOK2, CLIC4, GFPT2, SOD2, ERO1A, HDAC9, SLC39A14, ST3GAL1, GYS1, FGFR1, ELL2, TNFAIP3, AGAP1, STC2, YWHAQ, ERRFI1, PAG1, EIF4H,
GAPDH, HSPA9, DDIT4, KCNMA1, MAP4K4, ATXN1, HDLBP, PPIA, COL6A1, MICAL2, DYNC1H1, ZMIZ1, IRF1, SHB, MRTFA, EEF1A1, UBR4, RIPK4, KLF10, YEATS2, ATP2B4, UBC, NFE2L1, TPI1, AP2M1

Decreased expression (100):
- VIM (vimentin)
- SPARC (secreted protein acidic and cysteine rich)
- PABPC1 (poly(A) binding protein cytoplasmic 1)
- MT2A (metallothionein 2A)
- TMSB10 (thymosin beta 10)
- COL1A1 (collagen type I alpha 1 chain)
- ZBTB20 (zinc finger and BTB domain containing 20)
- PTMA (prothymosin alpha)
- STC1 (stanniocalcin 1)
- COL1A2 (collagen type I alpha 2 chain)
- HMGA2 (high mobility group AT-hook 2)
- PSD3 (pleckstrin and Sec7 domain containing 3)
- TMEM158 (transmembrane protein 158)
- TFPI (tissue factor pathway inhibitor)
- DPYD (dihydropyrimidine dehydrogenase)
- ATP13A3 (ATPase 13A3)
- LMAN1 (lectin, mannose binding 1)
- WASF2 (WASP family member 2)
- EDIL3 (EGF like and discoidin domains 3)
- POSTN (periostin)
- HYCC1 (hyccin PI4KA lipid kinase complex subunit 1)
- ZC3HAV1 (zinc finger CCCH-type containing, antiviral 1)
- RPS8 (ribosomal protein S8)
- ARFGAP3 (ARF GTPase activating protein 3)
- FTL (ferritin light chain)
- GOLGA4 (golgin A4)
- PFN1 (profilin 1)
- CANX (calnexin)
- EIF1 (eukaryotic translation initiation factor 1)
- SEMA5A (semaphorin 5A)
- AP3B1 (adaptor related protein complex 3 subunit beta 1)
- TRAM1 (translocation associated membrane protein 1)
- RPS19 (ribosomal protein S19)
- SMYD3 (SET and MYND domain containing 3)
- CALM1 (calmodulin 1)
- SRGN (serglycin)
- VPS13B (vacuolar protein sorting 13 homolog B)
- TRPS1 (transcriptional repressor GATA binding 1)
- ADAMTS6 (ADAM metallopeptidase with thrombospondin type 1 motif 6)
- AHI1 (Abelson helper integration site 1)
- ZCCHC7 (zinc finger CCHC-type containing 7)
- BIRC6 (baculoviral IAP repeat containing 6)
- RPS3 (ribosomal protein S3)
- RPL8 (ribosomal protein L8)
- ANKIB1 (ankyrin repeat and IBR domain containing 1)
- TFG (trafficking from ER to golgi regulator)
- SERPINE2 (serpin family E member 2)
- TTC3 (tetratricopeptide repeat domain 3)
- MYADM (myeloid associated differentiation marker)
- ZFAND3 (zinc finger AN1-type containing 3)
- COG5 (component of oligomeric golgi complex 5)
- SRP54 (signal recognition particle 54)
- ITCH (itchy E3 ubiquitin protein ligase)
- MAP1B (microtubule associated protein 1B)
- RPL32 (ribosomal protein L32)
- SBF2 (SET binding factor 2)
- PAPPA (pappalysin 1)
- NF1 (neurofibromin 1)
- EVI5 (ecotropic viral integration site 5)
- LPP (LIM domain containing preferred translocation partner in lipoma)
- RPL35A (ribosomal protein L35a)
- TMEM263 (transmembrane protein 263)
- MRPS6 (mitochondrial ribosomal protein S6)
- AKAP9 (A-kinase anchoring protein 9)
- NAMPT (nicotinamide phosphoribosyltransferase)
- PALLD (palladin, cytoskeletal associated protein)
- RPS13 (ribosomal protein S13)
- B2M (beta-2-microglobulin)
- S100A6 (S100 calcium binding protein A6)
- TMEM41B (transmembrane protein 41B)
- TM4SF1 (transmembrane 4 L six family member 1)
- MKLN1 (muskelin 1)
- JMJD1C (jumonji domain containing 1C)
- EIF4G3 (eukaryotic translation initiation factor 4 gamma 3)
- TNKS (tankyrase)
- MTDH (metadherin)
- CYB5R3 (cytochrome b5 reductase 3)
- NKAIN3 (sodium/potassium transporting ATPase interacting 3)
- SPDYA (speedy/RINGO cell cycle regulator family member A)
- ANKRD28 (ankyrin repeat domain 28)
- EPS8 (EGFR pathway substrate 8, signaling adaptor)
- RYK (receptor like tyrosine kinase)
- RPL26 (ribosomal protein L26)
- PIBF1 (progesterone immunomodulatory binding factor 1)
- ATM (ATM serine/threonine kinase)
- RASA2 (RAS p21 protein activator 2)
- PRRC1 (proline rich coiled-coil 1)
- PERP (p53 apoptosis effector related to PMP22)
- RRBP1 (ribosome binding protein 1)
- HMCN1 (hemicentin 1)
- CAV1 (caveolin 1)
- RBM39 (RNA binding motif protein 39)
- GOLGB1 (golgin B1)
- SEPTIN7 (septin 7)
- RAB1A (RAB1A, member RAS oncogene family)
- NFIX (nuclear factor I X)
- MBNL1 (muscleblind like splicing regulator 1)
- GARS1 (glycyl-tRNA synthetase 1)
- PCBP2 (poly(rC) binding protein 2)
- KCTD9 (potassium channel tetramerization domain containing 9)

Gene set: Decitabine_HS-578T
Decitabine perturbation in HS-578T cell line (Tahoe Therapeutics)
